oxyphenbutazone
Homo sapiens, Harmonizome dataset LINCS L1000 CMAP Chemical Perturbation Consensus Signatures

Set type: small molecule perturbation
Association: gene-small molecule associations by differential expression of gene following small molecule perturbation
Measurement: gene expression by L1000 assay

Increased expression (1):
- HMOX1 (heme oxygenase 1)
